MCF7 UNC0379 1ΜM 24H
Homo sapiens, Enrichr library Sciplex Drug Perturbation Signatures 2025

Set type: genes differentially expressed after treatment with a drug or compound
Resource: https://jaspar.elixir.no/

Up-regulated or higher (498):
MACF1, WDTC1, PRKCA, TRERF1, PMEPA1, PPM1H, PARN, SLC25A25, ATP13A2, CTBP2, GALNS, DNAJC21, SLC4A2, PPP6R2, RMND5B, CRYBG1, CTSD, FASN, KYNU, AGR2, LMBR1, TRIM56, OSBPL8, UVRAG, HECW2,
SRSF3, STARD10, TALDO1, NRG3, AKAP9, RPRD1A, SMARCB1, VPS53, GPAA1, STX12, ZDHHC24, TNRC6C, LAMP2, STAU1, RAB11FIP1, EPHA6, DHCR7, WDR45, USP12, SULF2, SCFD1, ATF7IP2, PGR, HS6ST3, MYO5A,
VEZF1, NR2C2, OAZ1, EXOC6, RPL7L1, PTP4A1, AKT1, EIF2AK1, HDAC4, TRAFD1, SAMD11, SDC4, AFDN, TSGA10, ATP6V0E1, SEPTIN9, ADRA2C, EIF4G3, HSPH1, NINJ1, AOPEP, GPX4, ADGRG6, DENND6A, PTPRK,
RABL6, DRAM1, FAM222B, SMAD5, LGALS12, CERS2, HACD1, HSPB1, KRT8, SFTPA2, TRAPPC6A, TUBGCP2, DHDDS, SSBP2, ADAMTS17, RELL1, FAM107B, TULP4, AHCYL1, LRBA, BCAP31, DYRK1A, MFHAS1, NAALADL2, DNAJC1,
PEDS1, KLHL23, DST, PCSK2, BCAS4, USP42, LPCAT1, TMEM50A, SINHCAF, OSBPL2, CADPS2, UBL4A, PHLPP2, BLTP2, SLC25A1, STC2, HIF1A, ASAP1, ASXL1, NR6A1, BASP1, MGA, DDX5, MAGI3, HSPA9,
DCDC2, ATP13A1, AGFG1, TRIM37, SEC24D, IGFBP4, IRS2, ETFA, CAMSAP2, PPP2R2A, SLC38A1, ESYT2, CSDE1, DDB1, DDX51, ADAM17, LITAF, SLC26A2, MALRD1, MAP7, SERPINA3, TRAM1, TMED10, PDIA6, CCT4,
COBL, PHACTR2, DSCAM, NT5C3A, CGN, USO1, KTN1, OASL, CEBPZOS, PAWR, CCDC170, PTPN21, TMED3, LIN54, UBR5, PRKAR1B, POLR1B, CCDC6, NSD2, SHISA9, UGDH, NECTIN2, ACSL3, GALNT11, TRAPPC10,
TBC1D9B, FOXA1, PPDPF, MELK, MACROD2, PIGM, HELZ, CENPB, DNAJB6, FXYD3, LTBP1, ZNF516, CRY1, PIGL, RBMS1, TMEM248, PDZD8, RTCB, ZHX3, BRD4, B4GALT1, SLC35E1, MGP, ATP6V1C1, ABHD12,
JAK1, SMIM10L1, LDLRAD4, ST7L, PCCB, TASOR2, LRRC59, SLC39A6, CENPX, FGF13, IGF2R, PDE8A, CCN5, TRAPPC9, ST3GAL2, TXNRD1, SLC11A2, TLE5, PTTG1IP, ATG2B, ALCAM, ARID2, COX4I1, KHSRP, SURF4,
SLC35B4, UNK, PSD3, NELFCD, GAN, H2AX, ITSN2, TTF2, MTCH2, CCND1, MED12L, AMZ1, WEE1, NCOA3, CLOCK, NCKAP1, TUFT1, ANKRD52, ADAMTS9, KIF13A, TFAP2C, IDS, NRIP1, CDC42BPA, ATP6V1E1,
LNX2, BSG, TFAP2A, ATP1A4, CD47, PKN1, AK3, SCD, PLCB4, SS18L1, PDLIM1, ADARB1, TXNIP, DIAPH2, NFAT5, LDLR, BECN1, ZC3HAV1, JADE3, USP32, RASEF, SPATS2, PARD3B, ERRFI1, INSIG1,
KDELR2, CYB561, VCL, AAK1, ACSS2, KSR1, RPL29, ULK1, PREX1, EEIG1, TEX14, EMC4, GALNTL6, PKM, COX6C, CDPF1, SIPA1L1, GPRC5A, FIS1, DDX3X, RBM15, CCDC92, BCAR1, SPOPL, TCTA,
PERP, CLIP1, MVD, MBOAT7, HIP1R, GREB1L, AK1, ABCB8, SLC6A14, EI24, EPS15, CELSR2, ATP6V0B, ERBB4, ACBD3, PRPF40A, FAM234A, AUP1, TRRAP, CAND1, CTSB, PSMD1, RIPOR3, HMGCS1, RNF19A,
NCAM2, ELK4, RNF43, CD63, TIMP3, MYOF, SSH2, TRPS1, PDCD4, GRHL2, FMNL2, SDK1, ATP1B1, NFATC2, BCAR3, PDZRN3, VASP, CEP350, TPM1, NPEPL1, SEL1L, SMIM14, PALLD, LOC112694756, TTC39A,
EPRS1, GDE1, KANK2, KRT19, LMF2, NFE2L1, ARFGAP2, RABEP1, IQCN, FIGN, SQLE, SFXN2, TPM4, EIF4G1, SLC38A2, LRCH3, RET, SMC3, ANKIB1, PTMS, UBTD2, WIPF1, KRTAP11-1, RALGAPA1, SPPL2A,
NUCKS1, SLC7A5, ARL3, SENP2, GNAS, KAT6A, CXXC5, VMP1, BBX, HM13, RYBP, CHFR, DSTN, AMBRA1, RAD23B, MDM2, PRSS23, REEP5, QPRT, B3GAT3, MAP3K20, OTUB1, HRNR, ATP8B2, SCCPDH,
EXOC4, ESR1, KRT18, DNAJC5, USP1, H3-3B, TBX2, AREG, GMDS, ATXN1, IDE, RNF168, MSI2, VAV3, PPM1L, RAB10, UBE2M, BRD2, PTRH2, NDRG3, ARID5B, GSN, UXS1, MAP3K1, SECISBP2L,
JUND, GATA3, LMCD1, UBE2E1, GIPC1, CTNNA3, FZR1, N4BP2L2, RRM2B, NEO1, TNFAIP1, RUNX1, CUEDC1, SUMO2, TMX1, TTC6, THBS1, NPLOC4, MAPK6, BCAS3, DENND1A, PPP1R12B, GNB1, ANKRD50, RAPH1,
TOP6BL, XPR1, GNB2, FBP1, SGCG, NFIB, SPCS1, STARD13, RAB35, TRIB3, FDFT1, PSMD11, TMEM117, SLC3A2, SLC12A2, MUSK, EEF1A2, SPTSSB, GPR137C, CHST15, FTSJ3, SRGAP1, WDR59, CTNNAL1, CCSER1,
ZNF106, RAPGEF1, FLNB, ARLN, PPM1E, ADGRL1, PSME4, RGS6, ITPRID2, MGST1, ZFP36L2, CUTC, LARP4B, FKBP4, NALF1, TOB1, PPM1D, NR2F2, FUT8, CSNK1A1, AGR3, GBE1, YWHAZ

Down-regulated or lower (500):
AACS, ABHD2, ABHD3, ABI2, ABTB2, ACAP2, ACBD6, ACTG1, ADAM10, ADAR, ADGRV1, ADIPOR2, ADNP, AFAP1, AGAP1, AGO3, AKAP13, ALG8, ALMS1, ANKRD11, ANKRD28, AP2B1, APBB2, APOLD1, APP,
APPBP2, ARHGAP10, ARHGAP11B, ARHGAP26, ARID1A, ARIH1, ARL15, ARMC9, ARPP19, ASAP2, ASH1L, ASPM, ATAD2, ATG5, ATP2C2, ATP6V1A, ATP9A, BARD1, BAZ1B, BAZ2B, BCAS1, BCL2, BCL7A, BDP1, BIRC6,
BMP7, BMPR2, BPTF, BRI3BP, BRIP1, BTN3A3, C5AR2, CACNG4, CALCR, CBFA2T2, CBL, CBX5, CCNF, CDC42BPB, CENPE, CENPF, CFAP44, CHD8, CHURC1, CLASP1, CLDN3, CLSTN1, CNKSR3, COMMD2, CPA6,
CRIM1, CSE1L, CSNK1G1, CSNK2A2, CST3, CTNNB1, CTNND2, CUL5, CUX1, CYP20A1, CYRIB, DARS1, DCLRE1C, DCTN5, DENR, DEPTOR, DGKH, DLG1, DLGAP4, DNAH14, DOCK6, DSG2, DSPP, DYNC1H1, ECE1,
EEF2, EIF2AK4, EIF2S1, EIF3J, EIF4B, ELF2, ELP2, EMCN, EMP2, EMSY, ENOSF1, ENSA, EPB41L5, ERBIN, EVL, EXOC6B, EZH2, FAM120B, FAM13B, FAM168A, FAM193B, FANCA, FANCC, FBXL17, FBXL20,
FBXO11, FBXW2, FBXW4, FGGY, FHIP1A, FHIT, FLNA, FMN1, FNBP4, FOXP1, FRAS1, GALNT6, GAPDH, GDNF, GFRA1, GLG1, GNA14, GNAQ, GOLGA2, GOLGA8B, GOLGB1, GOLM2, GOLPH3, GOLPH3L, GPATCH2,
GPBP1, GPD2, GRB2, GREB1, GSE1, GSTO2, GTF3C2, HACD3, HDAC8, HDGF, HDLBP, HECTD1, HID1, HLA-E, HLCS, HMCN1, HNRNPA1, HNRNPC, HNRNPF, HS2ST1, HS3ST3A1, HSDL2, HSP90AA1, ICA1, IFI27,
IFI6, IFITM3, IFT88, IGF1R, IGFBP5, IMMP2L, INPP4B, INTS2, INTS8, IQGAP1, ITGB4, IVD, JARID2, JMJD1C, KAT6B, KATNIP, KCNK6, KCTD3, KDM2A, KDM2B, KDM6A, KHDRBS1, KIAA0825, KLHL36, KMT2E,
KNTC1, KSR2, LARGE1, LARP1, LGALS3, LGALS3BP, LNPEP, LPP, LRMDA, LRPPRC, LRRFIP1, LY6E, LYPD6, LYPD6B, MACC1, MACROD1, MACROH2A1, MAML2, MAP4K4, MARCHF7, MARCKS, MAST4, MBD4, MBTD1, MCCC2,
MCM3AP, MCU, MECP2, MED13, MED13L, MGMT, MICAL3, MICU1, MIDEAS, MIS18BP1, MLEC, MMS22L, MORF4L1, MPP3, MPP7, MROH1, MRPL13, MSH3, MTDH, MYH14, MYO10, MYO1B, MYO5C, MYO9A, NAP1L1,
NAP1L4, NCEH1, NCKAP5, NCOA2, NCOR1, NEBL, NECAB1, NEMF, NFX1, NIPSNAP1, NOL10, NOS1AP, NPRL3, NRCAM, NRP1, NSRP1, NT5C2, NUFIP2, NUP107, NUP153, OGA, PACS1, PAFAH1B1, PAPSS2, PARD3,
PARP1, PARP4, PARP6, PATJ, PCCA, PCED1B, PCMT1, PCNX2, PCSK6, PDIA3, PDS5A, PDXK, PEX14, PGK1, PHACTR4, PHF14, PHIP, PIAS1, PIBF1, PIK3CB, PIP4K2A, PITPNA, PITPNC1, PLCB1, PLEKHA6,
POLA1, POM121C, POTEF, PPIB, PPIG, PPP2R3A, PPP3CA, PRDX5, PRKCE, PRKCH, PRKCSH, PRKD2, PRLR, PRR11, PSEN1, PTPN3, PTPRA, PTPRF, PUM1, PUS7, R3HDM1, RABGAP1L, RACK1, RANBP17, RBM12B,
RBM25, RBM3, RBM39, RCOR1, RERE, RERG, REV3L, RLF, RNF115, RNF130, RNF149, RNF24, RNF38, RPL10A, RPL11, RPL12, RPL13A, RPL15, RPL18, RPL19, RPL27, RPL27A, RPL28, RPL30, RPL35A,
RPL36, RPL37A, RPL4, RPLP0, RPLP1, RPLP2, RPRD2, RPS10, RPS11, RPS12, RPS14, RPS18, RPS19, RPS27, RPS27A, RPS29, RPS3, RPS5, RPS6, RPS6KA3, RPS8, RPS9, RPTOR, RRP15, RSF1,
RSL1D1, RTF1, S100A10, S100A11, SAPCD2, SCAI, SERBP1, SERP1, SETD5, SGSM2, SHANK2, SHLD1, SIDT1, SIL1, SKA2, SKIL, SLC12A9, SLC25A12, SLC25A13, SLC25A2, SLC25A24, SLC7A2, SLX4IP, SMARCC1, SMC1A,
SMG1, SMG7, SMIM44, SMYD3, SND1, SNRPB, SNRPD2, SNX29, SNX4, SPAG9, SPATA2L, SPG11, SPG21, SPIDR, SPTBN1, SRPK2, SSR2, STK24, STK25, STRBP, SUMF1, SUPT16H, SVIL, SYT12, SYTL2,
TAF15, TAF4, TANC2, TATDN1, TBC1D16, TBC1D9, TBCA, TBCD, TBCE, TBL1XR1, TCF12, TFDP2, TFF1, TGOLN2, THOC2, THOC7, THRB, THSD4, TLK2, TMC4, TMCC1, TMEM120B, TMEM164, TMEM44, TMSB10,
TMTC2, TNRC6B, TP53, TPT1, TRAP1, TRIM33, TSEN2, TTC28, TTC39B, TTF1, TTLL10, TUBD1, TYW1, TYW1B, UBA52, UBE2D3, UBE2E2, UBE2K, UBE3C, UBE4B, UBXN7, UGGT1, UIMC1, USP34, UTRN,
VIRMA, VPS13B, VPS13D, VPS54, VPS72, VTI1A, WAC, WDPCP, WWC1, WWC2, XIAP, XRN1, YLPM1, YTHDF2, ZBTB20, ZFAND3, ZFR, ZNF217, ZNF251, ZNF292, ZNF346, ZNF609, ZNF638, ZNRF1, ZZZ3
